Organism: Homo sapiens
Source: Enrichr library RNAseq Automatic GEO Signatures Human
Set type: genes differentially expressed between conditions of a GEO RNA-seq study

Up-regulated or higher (250):
RP3-468K18.6, PNN, CCDC146, DDX46, MYSM1, BPTF, TMF1, CENPC, CLSPN, TPR, CCNL2, MPHOSPH8, GOLGA8A, ZNF354B, KIF15, SMIM10, ZNF480, FBXO15, CCDC150, CENATAC, DST, ANKRD26, PHIP, ZNF267, ATM,
PPIG, AHSA2P, CEP350, PFN1P2, KCNMB3, SMC4, ARGLU1, RNPC3, CIRSR, CNTRL, HERC2P2, NPIPB4, ASPM, ZNF354A, NAA16, GOLGA8B, ARID4B, ITSN2, SCLT1, CCDC82, KIF20B, PRP4K, SREK1, PRPF38B, RBBP6,
PRPF39, ESF1, RP11-1023L17.1, ZNF567, CCDC39, RBM25, MIPOL1, NKAP, APC, USP8, CCDC66, NEMF, BDP1, ZNF675, ODF2L, ODR4, RSF1, ATRX, CEP135, PSIP1, ZGRF1, NOP58, SPTLC3, CWC22, CEP162,
CWC27, CEP126, ROCK2, ZNF302, U2SURP, CCDC186, MIS18BP1, RPAP2, GOLGA4, DYNLT2, CHD1, RIF1, MAP7D3, OGT, CEP63, ANKRD18B, RAD50, SEC62, TBC1D31, NOPCHAP1, BMS1P1, ZNF33A, WDR27, PYROXD1, TMEM212,
CENPF, ZC3H13, FAM111B, FRK, GOLGB1, ARID4A, UPF3B, CEP112, PCM1, CCDC14, CCDC88A, ANKRD12, SSB, SRSF11, REV3L, ZNF569, TRIP11, CTAGE4, RPGRIP1L, PHF14, PRPF40A, SLK, CEP290, PIBF1, SYCP2,
CASP8AP2, ZNF37BP, TTC3, ZNF638, GCFC2, SLTM, RSRP1, PNISR, ZNF721, ADAM32, ZNF75A, UPF2, FAR2P1, CTC-471F3.5, CCDC144A, CCDC18, ARHGAP11B, IFT74, NBPF8, ZNF182, RPAP3, DNTTIP2, KIF14, DZIP3, GLMN,
RP11-488L18.4, CWF19L2, DNAJC2, HSP90B1, KIF18A, PHF3, ZNF83, RBM41, LARP7, PCF11, NSRP1, ANKRD20A3P, TAF1D, MNS1, RFC1, CCDC15, LUC7L3, SGO2, KTN1, MMS22L, TFAP2C, ZNF441, CCDC30, RP11-231C14.4, ZNF33B,
SMC6, CCDC112, CEP78, CAPRIN2, MAP9, SCAF11, SMC3, BAZ1A, SMC5, TEX9, AKAP9, EIF5B, THOC2, NUCB2, ZNF37A, CEP152, AHI1, USP16, TTC14, ZNF585B, FCRL5, BRCA2, PPP1R12A, LRRCC1, HMGN5,
SEC31B, GEN1, CDC42BPA, ZNF700, CCAR1, INTU, SLF1, UACA, SREK1IP1, CEP295, MPHOSPH10, XRCC2, GCC2, SASS6, PABPC1L, ANKRD18A, LCORL, SENP6, HMMR, CLIP1, SMC2, ZNF829, CEP83, ROCK1, NOL8,
KIF21A, CCNL1, NKTR, FAM184A, ZNF195, ZNF780B, KIF27, ZMAT1, RP11-392E22.9, EEA1, PMS1, CENPE, IFT81, NIN, ZNF605, MSANTD2, FAM133B, ZNF804A, RECQL, NIPBL, GORAB, CCDC34, ATAD5, BOD1L1, ETAA1

Down-regulated or lower (250):
AACS, ABCA3, AC005943.2, AC007192.4, ACO1, AKAP8L, AKR1B1, ALDOA, ANXA6, AP1B1, APLP1, ARF3, ARFIP2, ARL2, ARL8A, ARPC4, ATP6AP1, ATP6V0A1, ATP6V0D1, ATP6V1B2, ATXN7L3, B4GAT1, BAG6, BAIAP2, BCAM,
BCAP31, BHLHE40, BRSK2, BSG, CAPN1, CAPN5, CAVIN1, CC2D1A, CCDC22, CCDC92, CD276, CD320, CD63, CDK2AP2, CEBPB, CHD3, CLIP2, CLN3, CLPTM1, CNPY3, COLGALT1, COPE, COPG1, COXFA4L3, CRABP2,
CREB3, CSRP1, CTDP1, CTSA, CTSD, CYB5R3, DAPK3, DCAF11, DCTN1, DCTN2, DDIT4, DDX41, DEPP1, DHCR24, DHCR7, DIRAS1, DNM2, DUSP1, DUSP16, DVL2, DYNLRB1, ECHS1, EEF1A2, EEIG1, EFNA1,
EIF3D, ELF3, EMD, ENTPD6, EPB41L1, EPHX1, ERGIC3, EXOC3, F11R, FADS2, FAM3A, FAM47E-STBD1, FARSA, FASN, FLOT2, FOXL1, G6PD, GBA1, GET3, GFPT2, GPI, GPRC5C, GSTO1, HACL2, HDLBP,
HEY1, HK1, HLA-A, HLA-E, HMOX1, HS1BP3, HSPB1, IER5L, IGSF8, IKBKGP1, ILK, ILRUN, IMPDH1, ISYNA1, JUNB, JUND, KIF1A, KIF3C, KLHDC8B, KRT8, LASP1, LDLR, LMNA, LONP1, LRSAM1,
MAD1L1, MAGED1, MAN2B1, MAPK8IP2, MAPRE3, MICA, MICB, MINK1, MTMR14, MVP, MXD4, MYO1C, NAPA, NDUFB10, NEU1, NHERF2, NIBAN2, NR1H2, NRBP1, NSDHL, NUCB1, OGDH, OTUD5, P4HB, PAFAH1B3,
PCDH1, PES1, PFKFB3, PFKP, PFN1, PGD, PITPNC1, PITPNM1, PKM, PKN1, PLD3, PLIN2, PLOD1, PNPLA6, POR, PPME1, PQBP1, PRADC1, PRKAR1B, PRKCSH, PRMT1, PRPF6, PSMD2, PTOV1, PTPA,
PTPRH, PUF60, PYGB, QARS, RARG, RASD2, RITA1, RNF40, RNF5, RP11-295K3.1, RP11-949J7.8, RPS2P46, RRAD, RTL5, RYR1, S100A16, SCARB1, SCD, SDC3, SDF4, SELENBP1, SEPTIN5, SH3GL1, SIL1, SLC16A3,
SLC25A1, SLC25A23, SLC2A1, SLC35E4, SLC39A1, SLC44A2, SLC6A8, SMOX, SNAPC2, SND1, SNX17, SNX8, SQSTM1, SRC, SREBF2, STARD3, STX10, STXBP1, STXBP2, SUGP1, SYT12, TADA3, TAGLN2, TEN1, TLE2,
TMBIM1, TMEM120A, TMEM250, TMEM38A, TNFSF9, TNIP1, TP53INP2, TPI1P1, TPRG1L, TRAPPC9, TRIM47, TSPYL2, TUBB3, UNC45A, USP11, USP5, VAT1, VPS18, WBP2, WFS1, YBX1P1, YIPF3, ZDHHC9, ZER1, ZFYVE1

Set: Profiles Response Proanthocyanidins Pancreatic GSE85610 1
Study: GSE85610
